CRCGN017_MCF10A.WT.HP_24H:J04
Homo sapiens, Harmonizome dataset Carcinogenome Chemical Perturbation Carcinogenicity Signatures

4-nitro-o-phenylenediamine 99.8 um perturbation at 24 h in MCF10A.WT.HP (Carcinogenome)

Set type: small molecule perturbation
Association: gene-small molecule perturbation associations by differential expression of gene following small molecule perturbation
Measurement: gene expression by L1000 assay

Increased expression (83):
HMOX1, TXNRD1, SSBP2, ABHD4, NUCB2, UGDH, GLRX, RAP1GAP, MLLT11, LRP10, ABCB6, NFATC3, COMP, SQSTM1, FIS1, EPHX1, GCLM, CTSL, FOXO4, SLC7A11, NQO1, AGR2, NUPR1, CBR3, SLC37A4,
TSKU, BLVRB, POLD4, NPC1, AKR1C3, PCDHB16, OSGIN1, TALDO1, C1S, C1R, ALDH3A1, SYNE2, PRSS8, CDPF1, CYP11B2, SLC2A6, AKR1C1, CYP4F11, EPHB2, DSTN, ETFB, CARMIL1, SEC24C, SLC35B1, CYP4F3,
SLC50A1, UGT1A10, GFPT1, GABARAPL1, GPX2, MVP, TRIM16, CNRIP1, MSRB1, LLGL2, KLHL27, ZNF646, MAP7, DDB1, AKTIP, ALDH3B1, TOM1, ARHGEF10L, ESRP2, PIR, IDH1, KEAP1, CYB5A, PTGS2, UCHL1,
GCLC, NR1H3, GSR, BORCS6, SMIM40, HDAC7, IKBKE, ABCC5

Decreased expression (63):
- KRT14 (keratin 14)
- CDC45 (cell division cycle 45)
- POLE2 (DNA polymerase epsilon 2, accessory subunit)
- ACOT9 (acyl-CoA thioesterase 9)
- FABP5 (fatty acid binding protein 5)
- STMN1 (stathmin 1)
- RPIA (ribose 5-phosphate isomerase A)
- CCNB1 (cyclin B1)
- CAB39 (calcium binding protein 39)
- HMG20B (high mobility group 20B)
- CCT5 (chaperonin containing TCP1 subunit 5)
- DCK (deoxycytidine kinase)
- NUP85 (nucleoporin 85)
- MAK16 (MAK16 homolog)
- CDK4 (cyclin dependent kinase 4)
- DNAJA3 (DnaJ heat shock protein family (Hsp40) member A3)
- HS2ST1 (heparan sulfate 2-O-sulfotransferase 1)
- TNIP1 (TNFAIP3 interacting protein 1)
- MSN (moesin)
- ITFG1 (integrin alpha FG-GAP repeat containing 1)
- AK6 (adenylate kinase 6)
- DNMT1 (DNA methyltransferase 1)
- CDK1 (cyclin dependent kinase 1)
- UTP18 (UTP18 small subunit processome component)
- SLC5A6 (solute carrier family 5 member 6)
- WDR3 (WD repeat domain 3)
- CD320 (CD320 molecule)
- RUVBL1 (RuvB like AAA ATPase 1)
- MRPS17 (mitochondrial ribosomal protein S17)
- RFC3 (replication factor C subunit 3)
- HAUS7 (HAUS augmin like complex subunit 7)
- TRIP13 (thyroid hormone receptor interactor 13)
- EGR1 (early growth response 1)
- NUSAP1 (nucleolar and spindle associated protein 1)
- TEX10 (testis expressed 10)
- CDCA4 (cell division cycle associated 4)
- IFRD2 (interferon related developmental regulator 2)
- FIRRM (FIGNL1 interacting regulator of recombination and mitosis)
- AGPAT5 (1-acylglycerol-3-phosphate O-acyltransferase 5)
- DTL (denticleless E3 ubiquitin protein ligase adapter)
- LSM6 (LSM6 homolog, U6 small nuclear RNA and mRNA degradation associated)
- PDSS1 (decaprenyl diphosphate synthase subunit 1)
- SLC25A32 (solute carrier family 25 member 32)
- KIF4A (kinesin family member 4A)
- NOL11 (nucleolar protein 11)
- POLA1 (DNA polymerase alpha 1, catalytic subunit)
- VIM (vimentin)
- LSM7 (LSM7 homolog, U6 small nuclear RNA and mRNA degradation associated)
- CDC23 (cell division cycle 23)
- MCM3 (minichromosome maintenance complex component 3)
- POGLUT2 (protein O-glucosyltransferase 2)
- TOP2A (DNA topoisomerase II alpha)
- TMEM120B (transmembrane protein 120B)
- UBR7 (ubiquitin protein ligase E3 component n-recognin 7)
- HMG20A (high mobility group 20A)
- PLP1 (proteolipid protein 1)
- LAS1L (LAS1 like ribosome biogenesis factor)
- DDX56 (DEAD-box helicase 56)
- NUP107 (nucleoporin 107)
- MYC (MYC proto-oncogene, bHLH transcription factor)
- SLC16A1 (solute carrier family 16 member 1)
- SLC35F2 (solute carrier family 35 member F2)
- PFAS (phosphoribosylformylglycinamidine synthase)
